AR (DataSet_01_323)
Homo sapiens, KnockTF

Method: differential expression after knockdown or knockout of a transcription factor or cofactor; direction is not given

Most changed genes, in the source's order (500):
SI, EFEMP1, ANGPTL3, MBOAT2, KLK2, BMP2, SPIC, LRRIQ1, HABP2, LRP12, DYRK1B, BICC1, DOCK8, CPM, MEST, TRIB1, LHX9, MPZL3, UBXN2B, A1CF, MAOA, RPIA, TLL2, SPCS3, FOXN2,
DNAI7, PCDH11X, COPS8, TRPS1, EPHA7, PUS7L, DENND1B, GALNT3, NUS1, EDIL3, RBM11, NPNT, GRB14, MT1H, HLX, CCNP, KDM5B, RORB, SYTL5, PSPH, MIR30A, FLRT3, MT1G, NTS, TWSG1,
SREBF2, SCD, LOC93622, GLI3, LXN, ABHD3, SATB2, YPEL3, C1orf21, TOM1L1, RPL23AP82, CP, ANTXR1, HSPA2, TMEM45A, TCP11L2, NKX3-1, CCDC90B, TMEM88, STEAP1, CENPN, CCN3, GAB1, RRN3P2, RLN2,
NTNG1, GCG, LRRN1, ADRA2A, PNPO, LRRTM1, ANKRD29, NTAN1, KLK4, GPX8, LRRCC1, TTBK2, ZBTB16, FREM2, TNRC6A, HSD17B7, HMGCS2, HHLA2, AMIGO2, TMED6, DUSP10, PTGER4, SFN, TSPYL1, KLF15,
NCAM2, CCNG2, STOM, ARHGAP29, CLDN1, TOX3, C19orf48P, MAK16, MIR9-3, LOC645513, NT5DC3, IGF1R, ACAT2, RLN1, ALB, RIMS1, RASSF9, IL17RB, PLCL1, RHOU, MAPK4, SAMD15, THBS1, TMED2, NCOA3,
OSCP1, TMC7, CDC37L1, MT1X, DUSP16, NUDT9P1, LZIC, EBP, PRR15L, CD44, CNNM2, GDF15, S100A10, AR, GOLM1, JAKMIP2, ELMOD1, TMEM181, HEXB, RAD54B, DERL3, DDIT4L, OTUD6B, NAALAD2, CXCL13,
LGR4, ZNF582, CALCOCO1, JUN, SPATA18, NIPSNAP3B, HMGCS1, EFNB2, CDCA7, ERP27, MIR320E, TMEM171, CALCB, ANKRD52, TRIM59, NETO2, TEX9, ACSL1, TLR3, GPR85, MIR520D, SQLE, ZNF283, ZBTB10, TMEM164,
GAS2, TAL2, ZNF566, MIR4253, KLK1, STK39, MYO1B, ORAI2, MTSS1, KAT2B, GINS4, ZNF778, TMEM41B, TMEM45B, GSTA2, TRHDE, FZD3, LRRC31, NOL12, ZNF608, DHRS2, THAP5, OTUD1, ACSL3, NKAIN2,
MIR133B, SPATA6, TCTN2, DSC2, DUSP18, CA8, CA13, ST7, ANGPTL4, ITPRID2, ZNF789, AKAP12, GINS3, CSRNP3, SESN3, PAQR5, TNS3, RGS4, BEST1, CRISPLD1, ARHGAP5, MIR329-1, VIL1, ZNF827, DDIT4,
RPL19P12, KRT19, KRT33B, SPATA13, KLKP1, PPP3CA-DT, NUDT4, PARM1, CASD1, ACER2, RASSF3, HECTD2, SKIL, MIR4279, ETV1, MAP7, ELAPOR1, DPY19L2P4, CHEK1, LYAR, EEF2K, ANKRD30B, NPR3, FKBP5, GTF2IRD2,
PLA1A, TXNDC16, PNMA1, MYO6, TP53INP1, PPDPFL, ATXN7L3B, MXRA7, DHRS3, IFI44L, LZTFL1, POGLUT1, LCOR, CD47, ASXL3, RIT1, GPC5, RHBDD1, SENP1, TRIM35, PDCD4, HSD17B7P2, CFAP300, RRP15, TSKU,
ZNF470, TTPA, DIRC3, MIR4306, GPC4, CLDN11, PLAGL2, ANO4, HCN1, FSTL1, MIR16-2, STYK1, CPEB2, METTL1, TET2, MYBL1, CDIN1, MIR516A1, MCM6, ZBTB20, C12orf75, RECQL, ESYT2, DPYSL3, FASTKD1,
NFE2L3, AGBL3, AMOTL2, A2M, PFAS, DUSP6, GCSH, MIR545, WWP1, ANKRD42, USP25, TMEM196, POU6F1, NOLC1, AREG, S100A7, AKIRIN1, SDF2L1, YPEL2, ZNF396, SHMT2, IFIH1, SEPTIN3, RSPO3, PCDH19,
LEP, TIPIN, RPP30, CCDC146, RAPGEF2, PAN3, POT1, SYTL2, DOCK8-AS1, LRRC26, FPGS, GSTM3, TRAF5, GLDC, ACSL4, ZNF385A, PIBF1, EPHA2, PYROXD1, PKN1, GHR, DENND11, APP, NRBP1, STC2,
USP54, THOC6, ANKRD46, FBXO28, EFCAB6, RCAN3, ZP3, FSTL4, TJP2, MKNK2, TMEM38B, RPGRIP1L, LRRC43, LRFN5, DNAI4, GPR162, LOC646214, NAALADL2, DLEU2, ELOVL5, KIFC3, MTMR1, CNTNAP5, PPIA, TMEM187,
NR2C2AP, CUL5, EPHA6, ARL9, LOC339807, MIX23, BTRC, LPL, BCO2, DRC9, IGF2BP1, HOXA13, PDCD7, IFNGR2, ZBTB47, HPGD, RHOBTB1, CFAP263, NLK, CCDC15, EIF5A2, PGM2L1, MC5R, FURIN, TMCC3,
FRG1, PBXIP1, CRISP3, BCL9, RHOF, WDR91, RPL23AP53, MIR3122, ERG28, PPTC7, TPRG1L, COLEC12, SESN1, LTBP1, EDN1, ABTB1, LOC284578, SERINC5, LIN7C, EFNA5, HES7, YOD1, ARRDC3, GALNT10, FBXO32,
ZIC2, MIR4311, CLC, ZNF217, RDM1, PCTP, MYO1A, OSGIN2, CRIP2, MT3, EMP1, ODAD4, PPAT, RRBP1, XPR1, FDFT1, CHN1, GMPPA, LPAR3, ENPP4, TP53, LEF1, FNDC3A, TP53INP2, EBI3,
NLGN1, SKA1, AHI1, CLIP2, XRN1, CAPRIN2, MKNK1, NEK10, BCL2, PYCR1, RPF2, CRELD2, GAGE10, MVD, HBP1, SKA3, WSB2, UNC5C, ATF7IP2, RPP40, KDM6B, NECAB1, ACBD5, ZFP28, DPAGT1,
DCLRE1B, MIR101-1, IQCK, TOMM40, ERI1, APRT, KIF13B, HDDC2, SGMS2, MID1IP1, PYCR3, MIR4266, ORAI3, BMX, DSP, MAFB, PCK2, SARM1, ARL5B, DPP4, LOC729970, LYPD3, BRWD1, ELSPBP1, GOLGA6L6
